# digoxin-3283

Organism: Homo sapiens
Source: Harmonizome dataset CMAP Signatures of Differentially Expressed Genes for Small Molecules
Set type: small molecule perturbation
Association: gene-small molecule associations by differential expression of gene following small molecule perturbation
Measurement: gene expression by microarray

Increased expression (99):
- ABL2 (ABL proto-oncogene 2, non-receptor tyrosine kinase)
- ADM (adrenomedullin)
- AMOTL2 (angiomotin like 2)
- ATF3 (activating transcription factor 3)
- AVPI1 (arginine vasopressin induced 1)
- BHLHE40 (basic helix-loop-helix family member e40)
- BTG1 (BTG anti-proliferation factor 1)
- CCN1 (cellular communication network factor 1)
- CLDN1 (claudin 1)
- CLK1 (CDC like kinase 1)
- CLK4 (CDC like kinase 4)
- CYP1A1 (cytochrome P450 family 1 subfamily A member 1)
- CYP1B1 (cytochrome P450 family 1 subfamily B member 1)
- DRD1 (dopamine receptor D1)
- DSC2 (desmocollin 2)
- DUSP1 (dual specificity phosphatase 1)
- DUSP4 (dual specificity phosphatase 4)
- EDN1 (endothelin 1)
- EED (embryonic ectoderm development)
- EFNA1 (ephrin A1)
- EFNB2 (ephrin B2)
- EGR1 (early growth response 1)
- ENSA (endosulfine alpha)
- EPHA2 (EPH receptor A2)
- EPHA4 (EPH receptor A4)
- FANCA (FA complementation group A)
- FASTKD2 (FASTK mitochondrial RNA regulator 2)
- FLJ11292
- FLRT3 (fibronectin leucine rich transmembrane protein 3)
- GNG13 (G protein subunit gamma 13)
- GPRC5A (G protein-coupled receptor class C group 5 member A)
- H2BC15 (H2B clustered histone 15)
- H2BC21 (H2B clustered histone 21)
- HAMP (hepcidin antimicrobial peptide)
- HBP1 (HMG-box transcription factor 1)
- HES1 (hes family bHLH transcription factor 1)
- HNRNPD (heterogeneous nuclear ribonucleoprotein D)
- HOXC13 (homeobox C13)
- HUWE1 (HECT, UBA and WWE domain containing E3 ubiquitin protein ligase 1)
- ID1 (inhibitor of DNA binding 1)
- ID2 (inhibitor of DNA binding 2)
- ID3 (inhibitor of DNA binding 3)
- IER2 (immediate early response 2)
- IL6 (interleukin 6)
- IRS2 (insulin receptor substrate 2)
- JUN (Jun proto-oncogene, AP-1 transcription factor subunit)
- JUNB (JunB proto-oncogene, AP-1 transcription factor subunit)
- KLF10 (KLF transcription factor 10)
- KLF6 (KLF transcription factor 6)
- KLHL25 (kelch like family member 25)
- KMT2A (lysine methyltransferase 2A)
- LDLR (low density lipoprotein receptor)
- LINS1 (lines homolog 1)
- MAFF (MAF bZIP transcription factor F)
- MAP3K1 (mitogen-activated protein kinase kinase kinase 1)
- MCL1 (MCL1 apoptosis regulator, BCL2 family member)
- MFAP3 (microfibril associated protein 3)
- MYL4 (myosin light chain 4)
- NACA (nascent polypeptide associated complex subunit alpha)
- NEAT1 (nuclear paraspeckle assembly transcript 1)
- NFIB (nuclear factor I B)
- NOS1AP (nitric oxide synthase 1 adaptor protein)
- NR3C1 (nuclear receptor subfamily 3 group C member 1)
- NR4A2 (nuclear receptor subfamily 4 group A member 2)
- OGA (O-GlcNAcase)
- OVOL1 (ovo like transcriptional repressor 1)
- PCDH9 (protocadherin 9)
- RARG (retinoic acid receptor gamma)
- RASSF1 (Ras association domain family member 1)
- RBM5 (RNA binding motif protein 5)
- RGS16 (regulator of G protein signaling 16)
- RHOBTB3 (Rho related BTB domain containing 3)
- RND3 (Rho family GTPase 3)
- RRBP1 (ribosome binding protein 1)
- SERTAD3 (SERTA domain containing 3)
- SGPP1 (sphingosine-1-phosphate phosphatase 1)
- SIK1 (salt inducible kinase 1)
- SKIL (SKI like proto-oncogene)
- SLC19A2 (solute carrier family 19 member 2)
- SLC38A2 (solute carrier family 38 member 2)
- SLC6A6 (solute carrier family 6 member 6)
- SSBP1 (single stranded DNA binding protein 1)
- STX3 (syntaxin 3)
- SWAP70 (switching B cell complex subunit SWAP70)
- TCF25 (TCF25 ribosome quality control complex subunit)
- TENT5A (terminal nucleotidyltransferase 5A)
- TGFB2 (transforming growth factor beta 2)
- THBS1 (thrombospondin 1)
- TRA2A (transformer 2 alpha homolog)
- TRIO (trio Rho guanine nucleotide exchange factor)
- TXNIP (thioredoxin interacting protein)
- UBE2H (ubiquitin conjugating enzyme E2 H)
- WDR33 (WD repeat domain 33)
- ZFAND6 (zinc finger AN1-type containing 6)
- ZFP36L2 (ZFP36 like 2 zinc finger CCCH-type)
- ZFX (zinc finger protein X-linked)
- ZMYM5 (zinc finger MYM-type containing 5)
- ZNF654 (zinc finger protein 654)
- ZZEF1 (zinc finger ZZ-type and EF-hand domain containing 1)

Decreased expression (100):
CPOX, ZNF302, OXSM, TRIM27, ANKZF1, ZNF33B, RPUSD2, ZC3H4, TRAPPC13, PTPRE, WDR3, HPS5, SLC30A1, ASB13, ZNF184, MTNAP1, DET1, CWF19L1, WDR5B, MCRS1, RSAD1, TRMT2B, CPSF4, TSEN2, EEF2KMT,
SURF2, GEMIN6, TBCCD1, SCO2, NELFE, ZBTB24, ZFP30, TRAPPC11, MAT2A, SLC37A4, RHOBTB1, NUDT13, LINC00339, PCF11, FANCF, VIPAS39, KRCC1, NDST2, TBC1D31, ORC3, FJX1, PRR3, ZNF239, FANCL, KIZ,
LOC100287590, ANKRD46, TEDC2, SLC25A28, TRAPPC14, HPS6, EIF2B3, STARD7, ALAS1, TRIM45, SRGAP2, PALB2, EHD3, ARMCX1, SETD1B, HSPBAP1, EGR3, ZW10, MRPS31, ZNF623, THNSL1, ZNF32, FADD, BMP4, TFB1M,
TRMT1L, ZNF250, LRFN3, ECHDC3, FAM86B1, ZNF248, MKKS, TRIM16, BBX, GPR19, ZNF23, XBP1, CDKN2C, RDH14, RIBC2, LRRC61, FAN1, ZNF544, ZBED8, ERCC5, LOC730101, ADAT1, ZNF573, SMARCAL1, CCDC15
